5-Azacytidine_A-427
Homo sapiens, Harmonizome dataset Tahoe Therapeutics Tahoe 100M Perturbation Atlas

5-Azacytidine perturbation in A-427 cell line (Tahoe Therapeutics)

Set type: drug perturbation
Association: gene-drug perturbation associations by differential expression of gene following drug perturbation
Measurement: gene expression by RNA-seq

Increased expression (100):
- AREG (amphiregulin)
- ANXA1 (annexin A1)
- HSP90AB1 (heat shock protein 90 alpha family class B member 1)
- SLC2A3 (solute carrier family 2 member 3)
- HNRNPA2B1 (heterogeneous nuclear ribonucleoprotein A2/B1)
- STARD4 (StAR related lipid transfer domain containing 4)
- EEF2 (eukaryotic translation elongation factor 2)
- ZBTB20 (zinc finger and BTB domain containing 20)
- HERC4 (HECT and RLD domain containing E3 ubiquitin protein ligase 4)
- KIF5B (kinesin family member 5B)
- HIVEP2 (HIVEP zinc finger 2)
- HUWE1 (HECT, UBA and WWE domain containing E3 ubiquitin protein ligase 1)
- ECT2 (epithelial cell transforming 2)
- TPM3 (tropomyosin 3)
- ERRFI1 (ERBB receptor feedback inhibitor 1)
- CEP192 (centrosomal protein 192)
- PLK2 (polo like kinase 2)
- SRRM2 (serine/arginine repetitive matrix 2)
- RPL41 (ribosomal protein L41)
- CLDND1 (claudin domain containing 1)
- CCNL1 (cyclin L1)
- TPR (translocated promoter region, nuclear basket protein)
- ALDH1A1 (aldehyde dehydrogenase 1 family member A1)
- UAP1 (UDP-N-acetylglucosamine pyrophosphorylase 1)
- EIF4A2 (eukaryotic translation initiation factor 4A2)
- ADAM17 (ADAM metallopeptidase domain 17)
- ERBB4 (erb-b2 receptor tyrosine kinase 4)
- TMEM41B (transmembrane protein 41B)
- CENPE (centromere protein E)
- NCEH1 (neutral cholesterol ester hydrolase 1)
- GASK1B (golgi associated kinase 1B)
- RERE (arginine-glutamic acid dipeptide repeats)
- ZNF146 (zinc finger protein 146)
- DSPP (dentin sialophosphoprotein)
- HNRNPA1 (heterogeneous nuclear ribonucleoprotein A1)
- EIF4B (eukaryotic translation initiation factor 4B)
- PCBP2 (poly(rC) binding protein 2)
- CEP70 (centrosomal protein 70)
- CKAP5 (cytoskeleton associated protein 5)
- ENO1 (enolase 1)
- ARL6IP1 (ARL6 interacting reticulophagy regulator 1)
- IGF2BP3 (insulin like growth factor 2 mRNA binding protein 3)
- WNK1 (WNK lysine deficient protein kinase 1)
- GSK3B (glycogen synthase kinase 3 beta)
- MKI67 (marker of proliferation Ki-67)
- RPL4 (ribosomal protein L4)
- HDAC9 (histone deacetylase 9)
- USP9X (ubiquitin specific peptidase 9 X-linked)
- PJA2 (praja ring finger ubiquitin ligase 2)
- NUP58 (nucleoporin 58)
- MARCHF4 (membrane associated ring-CH-type finger 4)
- SPTBN1 (spectrin beta, non-erythrocytic 1)
- SCD (stearoyl-CoA desaturase)
- GPR15 (G protein-coupled receptor 15)
- TOP2A (DNA topoisomerase II alpha)
- EZR (ezrin)
- YTHDC1 (YTH N6-methyladenosine RNA binding protein C1)
- CNBP (CCHC-type zinc finger nucleic acid binding protein)
- RB1CC1 (RB1 inducible coiled-coil 1)
- LEMD3 (LEM domain containing 3)
- LMO7 (LIM domain 7)
- NDC80 (NDC80 kinetochore complex component)
- SBNO1 (strawberry notch homolog 1)
- AHR (aryl hydrocarbon receptor)
- CLDN1 (claudin 1)
- PSMD2 (proteasome 26S subunit ubiquitin receptor, non-ATPase 2)
- CRISPLD1 (cysteine rich secretory protein LCCL domain containing 1)
- PSME4 (proteasome activator subunit 4)
- DNAJC5 (DnaJ heat shock protein family (Hsp40) member C5)
- RAPGEF2 (Rap guanine nucleotide exchange factor 2)
- AFF4 (ALF transcription elongation factor 4)
- EDN1 (endothelin 1)
- BNIP3L (BCL2 interacting protein 3 like)
- EEF1A1 (eukaryotic translation elongation factor 1 alpha 1)
- AFDN (afadin, adherens junction formation factor)
- CPNE1 (copine 1)
- EGLN1 (egl-9 family hypoxia inducible factor 1)
- MLLT10 (MLLT10 histone lysine methyltransferase DOT1L cofactor)
- KIF1B (kinesin family member 1B)
- CENPF (centromere protein F)
- HNRNPU (heterogeneous nuclear ribonucleoprotein U)
- CPSF6 (cleavage and polyadenylation specific factor 6)
- GIGYF2 (GRB10 interacting GYF protein 2)
- IPMK (inositol polyphosphate multikinase)
- ZBTB11 (zinc finger and BTB domain containing 11)
- CLTC (clathrin heavy chain)
- CBX5 (chromobox 5)
- SSR1 (signal sequence receptor subunit 1)
- FXR1 (FMR1 autosomal homolog 1)
- RAB6A (RAB6A, member RAS oncogene family)
- MYPN (myopalladin)
- TARDBP (TAR DNA binding protein)
- POLR2B (RNA polymerase II subunit B)
- YEATS2 (YEATS domain containing 2)
- CASC3 (CASC3 exon junction complex subunit)
- PANK3 (pantothenate kinase 3)
- SEC31A (SEC31 homolog A, COPII component)
- RPS6KB1 (ribosomal protein S6 kinase B1)
- ITSN2 (intersectin 2)
- OXR1 (oxidation resistance 1)

Decreased expression (100):
- GAPDH (glyceraldehyde-3-phosphate dehydrogenase)
- TMSB10 (thymosin beta 10)
- SEMA3A (semaphorin 3A)
- PTMA (prothymosin alpha)
- VIM (vimentin)
- ROBO2 (roundabout guidance receptor 2)
- NLGN1 (neuroligin 1)
- FTL (ferritin light chain)
- HMGA1 (high mobility group AT-hook 1)
- HMGA2 (high mobility group AT-hook 2)
- RPL23 (ribosomal protein L23)
- RPL35A (ribosomal protein L35a)
- ACTG1 (actin gamma 1)
- TPT1 (tumor protein, translationally-controlled 1)
- HSP90B1 (heat shock protein 90 beta family member 1)
- RPS6 (ribosomal protein S6)
- ERO1A (endoplasmic reticulum oxidoreductase 1 alpha)
- RPLP1 (ribosomal protein lateral stalk subunit P1)
- RPS27A (ribosomal protein S27a)
- AHNAK (AHNAK nucleoprotein)
- HSPA5 (heat shock protein family A (Hsp70) member 5)
- RPS19 (ribosomal protein S19)
- YAP1 (Yes1 associated transcriptional regulator)
- PDE4D (phosphodiesterase 4D)
- RPL19 (ribosomal protein L19)
- HSPB1 (heat shock protein family B (small) member 1)
- RPL38 (ribosomal protein L38)
- RPS8 (ribosomal protein S8)
- RPS24 (ribosomal protein S24)
- LRRTM4 (leucine rich repeat transmembrane neuronal 4)
- IFIH1 (interferon induced with helicase C domain 1)
- CCND1 (cyclin D1)
- RAB7A (RAB7A, member RAS oncogene family)
- HMGB1 (high mobility group box 1)
- RPL34 (ribosomal protein L34)
- ZNF804A (zinc finger protein 804A)
- RPL12 (ribosomal protein L12)
- RPL36 (ribosomal protein L36)
- S100A10 (S100 calcium binding protein A10)
- RPL9 (ribosomal protein L9)
- EGR1 (early growth response 1)
- CNRIP1 (cannabinoid receptor interacting protein 1)
- LPP (LIM domain containing preferred translocation partner in lipoma)
- MYL12B (myosin light chain 12B)
- RPS21 (ribosomal protein S21)
- CUX1 (cut like homeobox 1)
- ATP5F1B (ATP synthase F1 subunit beta)
- ANKRD12 (ankyrin repeat domain 12)
- MAP1B (microtubule associated protein 1B)
- PFN1 (profilin 1)
- GNAS (GNAS complex locus)
- TRIO (trio Rho guanine nucleotide exchange factor)
- PARD3 (par-3 family cell polarity regulator)
- DKK1 (dickkopf Wnt signaling pathway inhibitor 1)
- FAF1 (Fas associated factor 1)
- PITPNC1 (phosphatidylinositol transfer protein cytoplasmic 1)
- RPLP2 (ribosomal protein lateral stalk subunit P2)
- RPL37A (ribosomal protein L37a)
- RPS15 (ribosomal protein S15)
- RIMS2 (regulating synaptic membrane exocytosis 2)
- TMEM123 (transmembrane protein 123)
- H1-0 (H1.0 linker histone)
- NAP1L1 (nucleosome assembly protein 1 like 1)
- RPS5 (ribosomal protein S5)
- TENM3 (teneurin transmembrane protein 3)
- EIF1 (eukaryotic translation initiation factor 1)
- RBM39 (RNA binding motif protein 39)
- NHSL1 (NHS like 1)
- RPL31 (ribosomal protein L31)
- PDIA3 (protein disulfide isomerase family A member 3)
- AKAP12 (A-kinase anchoring protein 12)
- RPS23 (ribosomal protein S23)
- HSP90AA1 (heat shock protein 90 alpha family class A member 1)
- YBX1 (Y-box binding protein 1)
- BCHE (butyrylcholinesterase)
- RPL11 (ribosomal protein L11)
- CANX (calnexin)
- FNDC3B (fibronectin type III domain containing 3B)
- AP3B1 (adaptor related protein complex 3 subunit beta 1)
- TANC2 (tetratricopeptide repeat, ankyrin repeat and coiled-coil containing 2)
- RPL26 (ribosomal protein L26)
- KPNB1 (karyopherin subunit beta 1)
- CUBN (cubilin)
- ANXA2 (annexin A2)
- S100A11 (S100 calcium binding protein A11)
- EXOC4 (exocyst complex component 4)
- ASAP1 (ArfGAP with SH3 domain, ankyrin repeat and PH domain 1)
- RPS27 (ribosomal protein S27)
- MTHFD1L (methylenetetrahydrofolate dehydrogenase (NADP+ dependent) 1 like)
- SETD5 (SET domain containing 5)
- LRPPRC (leucine rich pentatricopeptide repeat containing)
- VTI1A (vesicle transport through interaction with t-SNAREs 1A)
- RPS29 (ribosomal protein S29)
- TUBA1B (tubulin alpha 1b)
- L3MBTL4 (L3MBTL histone methyl-lysine binding protein 4)
- PCDH9 (protocadherin 9)
- RPLP0 (ribosomal protein lateral stalk subunit P0)
- UBE2B (ubiquitin conjugating enzyme E2 B)
- GNB1 (G protein subunit beta 1)
- RPS16 (ribosomal protein S16)
